Gene list: CCL17
Species: Homo sapiens
Database: Harmonizome dataset LINCS L1000 CMAP CRISPR Knockout Consensus Signatures
Description: chemokine (C-C motif) ligand 17. This antimicrobial gene is one of several Cys-Cys (CC) cytokine genes clustered on the q arm of chromosome 16. Cytokines are a family of secreted proteins involved in immunoregulatory and inflammatory processes. The CC cytokines are proteins characterized by two adjacent cysteines. The cytokine encoded by this gene displays chemotactic activity for T lymphocytes, but not monocytes or granulocytes. The product of this gene binds to chemokine receptors CCR4 and CCR8. This chemokine plays important roles in T cell development in thymus as well as in trafficking and activation of mature T cells. [provided by RefSeq, Sep 2014] (NCBI Entrez Gene Database, 6361)
Link: https://ncbi.nlm.nih.gov/gene/6361
Set type: gene perturbation
Association: gene-gene associations by differential expression of gene A following perturbation of gene B
Measurement: gene expression by L1000 assay

Increased expression (249):
S100P, FIS1, SIK1, MAP7, ATF3, DUSP5, CA2, NUDT9, AKR1B10, CEACAM6, HSPA1A, ADIRF, GPRC5A, STK26, KRT6A, HMGCS1, CXCL13, INHBA, GALNT3, ITM2C, RGCC, NEAT1, TSPAN13, TSC22D1, LTF,
IFI27, OGA, CYB5A, GSTA1, FBXO11, MAP1LC3B, CXCL8, ZBED2, KLF4, YBX3, GPNMB, HSPA4L, HMOX1, PALLD, FXYD3, EZR, PERP, S100A8, KLF6, BTG1, S100A14, MT1M, CSTA, TIMM17B, RBM47,
ALDH1A1, TNFAIP6, SMPDL3A, HSPB8, CSRP2, S100A9, MYO1B, GAS6, C1S, FABP5, SPRR1B, FZD5, HSPA2, FKBP11, TPD52, PPP1R15A, ANXA3, ZNF165, GAREM1, ASNS, KRT14, IRS2, FABP4, MET, CD55,
TUFT1, TEX10, CSTB, GLUL, CPA3, ARPP19, CAV2, TAGLN2, ETNK1, ATP6V1G1, PCSK5, OSER1, SERPINB7, FEM1C, GREM1, MFAP5, SCEL, TACSTD2, GALNT7, CYB5R2, CYP1B1, NFATC3, DNAJB9, TGM2, INPP4B,
PTHLH, XIC, IL1RN, ATP6V1C1, CCND2, SPTBN1, RAB9A, PAWR, ATF7IP, SLC38A1, ALDH3A1, CD59, BUD31, PDAP1, SLC2A1, AQP1, RAB11FIP1, HTATIP2, AADAC, HSP90AA1, SLC19A2, CLCA2, TCIM, SPAG9, ARG1,
BIK, COMP, S100A10, ZNF394, CDS1, CRYAB, HMGCS2, HERPUD1, IL32, H2BC5, GCLC, SLC31A2, HCRT, TRIM29, SOD2, RELB, MIR22HG, GADD45A, TCF4, TAF1D, AREG, KLF5, CDKN1A, AKAP9, FGF13,
PPM1A, UGT2B4, COPS7A, RND3, KIAA0040, KRT17, TGFBI, TRIP6, S100A12, TPD52L1, KLHL24, GBA1LP, HECA, H2AC8, IL1A, CALCOCO2, MGST3, PLK2, ANO1, ZNHIT1, NUP58, MXRA7, PLPP1, RSRC2, BIRC3,
CXCL10, PPFIA1, CKS2, CCNG2, AK1, SLPI, CTTN, ALDH2, GET1, SPRR3, RPS26, GNA11, NMD3, EPCAM, KRT6B, WASL, MPO, TSPAN1, ESRP1, CST7, BMP2, NFKBIB, VEGFA, DNAJB2, PRKAA1,
ABLIM1, RRAGD, BLNK, CXCL5, UPP1, PRPF18, SCGB1A1, FOSL2, CREM, OPTN, CAV1, H1-2, GPR87, P4HA2, MCL1, OPN3, REEP5, HSPA6, LYPD3, H2AC6, FGFBP1, ZNRD2, TIPARP, JMJD6, POLR2J,
FGFR3, UTP3, SAT1, HCCS, TPSAB1, CHMP4A, POP7, GABARAPL1, PROM1, NFIL3, CLDND1, DNAJC2, HMBOX1, VAMP8, ABCG1, NRBF2, MALL, LIMK2, HBEGF, IRF6, LBH, H2BC12, RND1, DUSP14

Decreased expression (250):
HS2ST1, DLK1, STXBP2, PEG3, NELL2, RGS4, BEX1, DPYD, TXLNA, NR2F1, SNAP25, RPS4Y1, MEN1, CXCL14, CFI, NID1, PRKAR2B, PDGFRA, FBP1, BST2, RTN1, NTS, TUBB2B, STMN2, HOXB6,
BPHL, ARID4A, PITX3, SLC47A1, TLR4, NPY, PTDSS1, MAP2K6, SRPX, A2M, GSTM3, SRGN, DACH1, PCP4, DEK, PRKCA, SERPINA1, PDZRN3, PCSK1, DIRAS3, HAMP, NEFH, NAV2, PLAT, LAMP5,
CX3CR1, ASRGL1, PRKACB, TGFBR3, NPTX1, MOXD1, COLEC12, PRKDC, DMD, MATN2, TOR1A, GMDS, CDKN2C, LDOC1, KIF20A, F2R, EVI5, WDR7, ACADM, DEGS1, IGFBP5, ADCY1, LRRC8D, RELN, LMNB1,
CEMIP, PIMREG, TMEM158, TIMM22, PDE8B, C7, ABHD14A, RNF43, OPHN1, NRGN, EEF1A2, CD4, MEIS2, THBS1, AURKB, MTARC1, MARCKSL1, SRC, CDH2, DCXR, SCGB2A1, IGFBP1, ACSL5, MBOAT7, LGALS3BP,
SV2A, DHFR, LAPTM5, TAGLN3, SUCLG2, HADHA, CDCA4, HOXB2, AFP, ESR1, PRUNE2, SERPINF1, ANP32E, NHS, LYZ, SEZ6L2, TMSB15A, ABHD2, ADGRL2, CCNG1, SELENOF, GTSE1, LCP1, NEFM, UCP2,
TNFSF4, GAD1, IRAK3, RTN2, NQO2, CCKBR, WFDC1, ITIH2, CALR, CENPE, PDLIM3, FADS1, PTPN9, PNMA8A, TRMT5, BIRC5, WLS, TOX, CD200, PLIN2, APOH, GNAO1, DKK4, HAS2, GPC3,
SALL2, DUOX2, PRPH, ASF1B, IFRD2, RNASEH2A, PKIA, CHRNA3, COL6A3, CPVL, KDM5D, ARFGAP3, LMNB2, ITM2A, SUOX, GPR35, LRRN3, CD300A, AKR7A2, ZNF580, CST1, PPT1, ETFB, LTBP1, KCTD14,
WNT5A, IDH2, ITGA2B, CCR5, RCAN1, ARHGAP6, FSD1, MX2, OLFM1, SCN3A, SNRNP40, NCAPD3, GAS1, METTL9, MGP, ADSL, ENC1, PRKD1, PCYOX1, DCT, GCHFR, BCKDK, GNG4, HOXB5, MXRA8,
LMO3, SELENOP, ZMYM4, CST4, LGALS13, MFNG, GAP43, COL4A5, TMEM164, MYH7B, THYN1, NVL, CD84, ZDHHC4, AHSG, SEC23A, ANXA5, TMX4, TUBA1A, SYBU, PDLIM7, NNAT, ASGR2, RIMBP2, WWTR1,
KLHDC3, DPEP1, FCGBP, VSNL1, CCNF, SAMSN1, GFOD3P, CSK, ADGRE1, HGH1, ALCAM, NT5DC2, LAPTM4B, NINL, PNMA2, GABRE, PMEL, TMEM39B, ID4, NMU, ABCC3, TIA1, TFPI, ECHS1, IL1R1
